Gene list: CPC014 PC3 6H-ei-293-10.0
Species: Homo sapiens
Database: Enrichr library LINCS L1000 Chem Pert
Set type: genes differentially expressed after treatment with a drug or compound
Resource: https://clue.io/

Up-regulated or higher (141):
AAK1, ACVR1B, AGER, AKAP13, ALDH3A2, APOOL, ARG1, ARHGAP19, ASS1, ATOSB, ATP6V0A1, BABAM2, BBIP1, BBLN, CALU, CCL8, CCND2, CDH6, CDKL3, CFLAR, CHML, CHMP7, CLCNKB, COTL1, CPD,
CYBB, DICER1, DKFZP434A062, DOCK6, DPYSL4, DTNA, DTX2, DYNC1LI2, EI24, EID1, F3, FBXL8, FEN1, FGF18, GJB3, GNG5, GPRASP3, GRK6, HAVCR1, HNRNPA3, HSPA1L, HUNK, HUS1, IFI44L, IFNW1,
IGF1R, IGF2R, IGFALS, IGHM, IL22RA1, ILF2, INF2, ING1, INPP5B, IQGAP1, ITGB4, ITIH4, ITPR2, JUN, KAT7, KCNA3, KCNMA1, KCNQ2, KHDRBS3, KIR2DS5, KLHL20, KRT5, LAMC3, LHCGR, LIMCH1,
LIN7A, LOC145678, LOXL2, MAPKBP1, MAPRE3, MLN, MSX1, NEU2, NFKBIB, NOS2, NOTCH2, NOX1, NOX4, NPAS1, NPL, NPRL3, NR4A2, NR4A3, NRF1, NRIP3, NRP2, NUDT2, OGT, OR10J1, PDE4DIP,
PDGFRA, PHC1, PLXNB2, PNLIPRP2, PPP1R7, PRAMEF11, PRDM4, PRKCI, PROM1, PRPH, PRR16, PRY, PSG3, PSMB4, PSORS1C2, PTMA, PTN, RADX, REEP4, RGS9, RIPOR1, RREB1, RTN3, SHTN1, SYNRG,
TBC1D1, TCF3, TG, TGFB2, TGM2, TM4SF1, TMEM156, TOX4, WASHC3, WFDC8, XK, ZBTB24, ZKSCAN4, ZNF329, ZSCAN32, ZWILCH

Down-regulated or lower (257):
DEGS1, SOX11, AQP4, DEPDC1, RAC2, ANKRD55, GNG11, ANXA4, HBS1L, CCNT2, HSPH1, DHTKD1, HEBP1, ATXN7L1, SKIC2, CD163, KHDC4, GAS2, GPR37, BNIP3L, CLDN7, CCN2, CHI3L1, HKDC1, ARIH2,
CCHCR1, COL6A1, DEPDC5, FAM149A, AQP1, B3GALNT1, GNA12, CYP4A11, FOXC2, ACTB, CD59, TCERG1, CENPM, CAMK1G, HOXA11, FLNB, ASIC2, CYP20A1, CREBBP, ABCA5, HLTF, COPS7A, BCAN, FKBP4, GRIN2C,
ARHGAP25, LHX1, EPB41L2, CACNB1, SH3BP5, AHNAK, COL11A2, AJAP1, RHOV, CDH1, DNAL4, CXCR4, CEP83, ERAP1, AGRP, ELF5, ANKRA2, CDC42BPA, BABAM2, LPGAT1, GAL, CTRL, CALU, CD86, CSNK2A1,
TMCO1, HLF, CSH1, PTPN6, RXYLT1, CPSF1, DDX3X, HROB, CNIH1, EXOC3, CD180, APOM, MTERF3, BBX, ADAM10, ANXA5, YJU2, MELK, ZNF586, RPN1, BHLHE40, AP1M2, ATP8B4, GNAS, ELAC1,
COPZ2, CALM1, HADHA, TFDP1, CD63, TNFRSF4, NNT, EHMT1, ASMTL-AS1, GALNT1, ANGPTL2, HCG4B, PPIL2, PCM1, CD84, DNMBP, P4HTM, BTG3, JPT2, HERC4, OSGIN1, KIF14, LDLRAD4, CYLD, FERMT2,
FOXG1, PSMA7, EDNRB, GJB1, AURKA, KAT6A, SMIM2, DNALI1, NREP, ESPL1, GCFC2, BMAL2, SMNDC1, SPR, CA7, GUCA1A, FTCD, ATRX, CD6, FN1, SPAG7, MYO10, DNAJA3, DNAJC1, HLA-C,
ABCF1, FLJ42627, PAXBP1, FDFT1, AKR1C1, PLCB3, AOC4P, ABCD2, CA4, CHIC2, EDA, C2, HEG1, HEMK1, CAT, HFE, COMMD4, AMACR, BAIAP2, GOLGA7, DMAC2L, DOC2B, ATPAF2, ADH7, NUDT21,
HDAC6, DNASE1L1, ACSBG1, CTF1, LYRM1, MAPKAPK2, KLHL21, DAP, EED, CADM4, ESR1, PSMD2, G3BP1, CASP6, ALX3, RASGRF1, FOXO1, BACH1, HNRNPH2, ICAM1, GYPA, EML3, ARPC2, IGHM, ARHGAP44,
CALCA, PSPH, AKT3, HLA-E, DENND6B, ACTL8, STAT3, CROCC, ARID5B, FBXO38, CCR9, ASB1, EIF4EBP2, GBX2, FLOT1, SORBS3, CEP135, ESRRA, EGFR, CCND3, CCL5, MAP2K5, CCT8, SLC25A14, HDGFL3,
FLAD1, CASP3, STAT5B, DNM1, HCFC2, GAP43, GNPDA1, FAM13A, LIPA, HIKESHI, DERA, ABCA6, USP14, AMDHD2, DAXX, CNTLN, BTK, DPYSL3, CYP27B1, CCNF, BAD, WASHC5, BSPRY, FAM149B1, CEBPE,
PHGDH, EGFL6, CBFB, H2AC13, ANO2, DNAI2, DSG2
